Organism: Homo sapiens
Source: Enrichr library HDSigDB Human 2021
Set type: gene signatures collected for Huntington's disease research
Resource: https://www.hdinhd.org/

Genes (448):
ABCA4 ABCA8 ACAD10 ACE ACOT1 ACOT2 ADAMTS20 ADGRV1 AEBP1 AK7 AK8 AKIP1 ALMS1 ANKRD42 ANXA11 APEH ARMC3 ARVCF ASCC1 ATP8B5P B9D1 BACE2 BBOF1 BDH2 BICC1
BPHL BTBD8 C1QTNF5 CA12 CAPSL CATIP CATSPERG CCDC122 CCDC146 CCDC148 CCDC17 CCDC180 CCDC30 CCDC34 CCDC39 CCDC40 CCDC81 CCDC87 CCDC89 CCNO CD109 CD24 CD55 CDKL4 CDR2
CELSR1 CENPO CEP128 CETN2 CETN4P CFAP100 CFAP126 CFAP144 CFAP144P1 CFAP184 CFAP206 CFAP263 CFAP299 CFAP300 CFAP43 CFAP44 CFAP45 CFAP52 CFAP54 CFAP57 CFAP58 CFAP61 CFAP65 CFAP69 CFAP70
CFAP91 CFAP92 CHCHD10 CHEK2 CIMAP1B CIMAP3 CLDN1 CLEC3B CMTM4 CNMD CNN3 COL1A1 COL5A2 COL6A2 COL6A5 COL7A1 COL8A2 COL9A1 COX6B2 COX7A1 CPNE2 CRB2 CROCC CRYGN CSAD
DAW1 DBI DBP DCDC2 DCHS1 DDO DDX11 DDX11L8 DDX12P DHX40 DMKN DMPK DNAAF1 DNAAF11 DNAAF19 DNAAF4 DNAH1 DNAH10 DNAH11 DNAH2 DNAH5 DNAH6 DNAH7 DNAH9 DNAI1
DNAI2 DNAI4 DNAI7 DNAJA4 DNAJC3 DNALI1 DNMBP DPCD DRC1 DRC10 DRC11 DRC12 DRC2 DRC3 DRC4 DRC7 DRC8 DRC9 DSG2 DUSP18 DYNC2LI1 DYNLRB2 DYNLT4 DYNLT5 EFCAB10
EFCAB7 EFHC1 EID3 ELMOD3 ELOF1 EMB ENKUR ENO4 EPPK1 ERICH2 ERICH3 ETFA EXT1 FAM216B FAM221A FAM227A FAM78A FANK1 FBLN7 FBXO10 FBXO16 FGD4 FHAD1 FHIP1A FHL1
FHL3 FIBIN FLNC FLVCR1 FNDC1 FOXJ1 GADD45G GALK2 GCHFR GDF11 GKAP1 GLB1L2 GNAI3 GRAMD1C GSTT1 H1-3 H2AZ2 H3C13 H3C14 H3C15 H4C1 H4C11 H4C12 H4C13 H4C14
H4C15 H4C16 H4C2 H4C3 H4C4 H4C5 H4C6 H4C8 H4C9 HDC HIPK1 HMGA2 HMGN1 HSP90AA1 HSP90AA4P HSP90AB1 HSP90AB3P HSPA2 HSPB6 HTR1B HYDIN IFFO2 IFIT1 IFIT1B IFIT3
IFT70A IFT70B IGF2 IL17RC INTU IQCK IQUB IRAK3 JUND KATNAL2 KIAA2012 KIF26B KIF27 KIF6 KIF9 KL KLHDC9 KLKB1 KREMEN1 KRT15 LAMA3 LAPTM4A LBP LCA5 LGALS3
LRATD2 LRGUK LRRC23 LRRC43 LRRC46 LRRC71 LRRC74B LRRC9 LRRIQ1 LRTOMT LYPLA2 MAGEH1 MAK MAP10 MDH1B MEIG1 MFRP MIA MKS1 MLF1 MNS1 MOK MORN1 MORN5 MRO
MSX1 MYB MYBL2 MYCBP MYO5C MYO7A N4BP2 NEK11 NEK5 NIN NIPAL2 NMB NME5 NPHP1 NPPC NR1D1 NTAQ1 NTHL1 NUDC ODAD1 ODAD4 OGN OSCP1 OTUD1 OTX1
P2RX6 PARD6G PARP16 PAWR PCOLCE2 PDE1C PER2 PHYKPL PIH1D2 PLA2G5 PLAAT1 PLAGL1 PLIN5 PLPP1 PLSCR1 POSTN PPIL6 PPP1R42 PRDX4 PRLR PSTPIP1 PTPN21 PUS7 PYGL RAB11FIP4
RAB42 RARB RDH10 REST RFX2 RFX3 RHBDD1 RIBC2 RIIAD1 RITA1 RLN1 RLN2 ROPN1L RPGR RSPH1 RSPH3 RSPH4A RSPH9 RTL5 RUVBL2 S100A6 SAXO2 SAXO4 SAXO6 SCN7A
SCTR SEC24D SEMA3B SERINC2 SERPINB1 SFRP1 SKI SLC16A12 SLC22A4 SLC26A2 SLC26A3 SLC29A4 SLC2A12 SLC39A13 SLC43A3 SMAD5 SMIM5 SMOC1 SNRPA SOCS1 SORD SOSTDC1 SP7 SPA17 SPAG17
SPAG6 SPAG8 SPATA17 SPATA24 SPATA33 SPATA6 SPATA6L SPEF1 SPEF2 SPINT2 SSH1 ST8SIA2 STK33 STK36 STPG1 STXBP4 STYXL1 SUGCT SULF1 SYT10 TANGO6 TBCEL TCHH TCP11L2 TCTN2
TEKT1 TEKT4 TEX9 TGFBR3L TGIF2 TMEM107 TMEM108 TMEM216 TMEM220 TMPRSS7 TMT1A TOB1 TOGARAM2 TOMT TP53I13 TP63 TRIM68 TRPM3 TSGA10 TSPAN6 TTC12 TTC34 TTC8 TTLL9 TTR
TUBB2A TUBB4B TWIST2 UBA6 UBXN10 UBXN11 UCMA UNG UPP1 URAHP VIT VWA3A WDR31 WDR35 WNT11 XPC XYLB ZC2HC1C ZCCHC4 ZMYND10 ZNF185 ZNF395 ZNF786

Set: Ependymal Cell-Enriched Genes PMID25700174
Study: PMID:25700174
